Gene set: sulfapyridine-6101
Species: Homo sapiens
Database: Harmonizome dataset CMAP Signatures of Differentially Expressed Genes for Small Molecules
Set type: small molecule perturbation
Association: gene-small molecule associations by differential expression of gene following small molecule perturbation
Measurement: gene expression by microarray

Increased expression (98):
- IGLL3P (immunoglobulin lambda like polypeptide 3, pseudogene)
- SERPINB13 (serpin family B member 13)
- CRH (corticotropin releasing hormone)
- IGFBP3 (insulin like growth factor binding protein 3)
- HS3ST2 (heparan sulfate-glucosamine 3-sulfotransferase 2)
- DAAM2 (dishevelled associated activator of morphogenesis 2)
- CYP4F11 (cytochrome P450 family 4 subfamily F member 11)
- CD177 (CD177 molecule)
- IGSF6 (immunoglobulin superfamily member 6)
- STMN4 (stathmin 4)
- ZNF440 (zinc finger protein 440)
- LOC157562
- COL11A2 (collagen type XI alpha 2 chain)
- F2RL2 (coagulation factor II thrombin receptor like 2)
- RUNX1 (RUNX family transcription factor 1)
- ATP2B4 (ATPase plasma membrane Ca2+ transporting 4)
- EPM2A (EPM2A glucan phosphatase, laforin)
- LILRB2 (leukocyte immunoglobulin like receptor B2)
- IZUMO4 (IZUMO family member 4)
- CD6 (CD6 molecule)
- FSCN3 (fascin actin-bundling protein 3)
- MMP25 (matrix metallopeptidase 25)
- LY9 (lymphocyte antigen 9)
- PIGO (phosphatidylinositol glycan anchor biosynthesis class O)
- CLUL1 (clusterin like 1)
- EHD2 (EH domain containing 2)
- AKAP1 (A-kinase anchoring protein 1)
- SERPINE1 (serpin family E member 1)
- GPR153 (G protein-coupled receptor 153)
- CA14 (carbonic anhydrase 14)
- PROX1 (prospero homeobox 1)
- DNASE2B (deoxyribonuclease 2 beta)
- GYPB (glycophorin B (MNS blood group))
- RTN2 (reticulon 2)
- GNA15 (G protein subunit alpha 15)
- PKNOX2 (PBX/knotted 1 homeobox 2)
- HSD17B14 (hydroxysteroid 17-beta dehydrogenase 14)
- MID1 (midline 1)
- ANP32CP (acidic nuclear phosphoprotein 32 family member C, pseudogene)
- DGCR5 (DiGeorge syndrome critical region gene 5)
- CPB2 (carboxypeptidase B2)
- EFS (embryonal Fyn-associated substrate)
- TBX3 (T-box transcription factor 3)
- TAF1 (TATA-box binding protein associated factor 1)
- TRAF3IP3 (TRAF3 interacting protein 3)
- SAMD9 (sterile alpha motif domain containing 9)
- NFKB2 (nuclear factor kappa B subunit 2)
- DCX (doublecortin)
- NAALAD2 (N-acetylated alpha-linked acidic dipeptidase 2)
- HR (HR lysine demethylase and nuclear receptor corepressor)
- SRPK3 (SRSF protein kinase 3)
- OR2B6 (olfactory receptor family 2 subfamily B member 6)
- PAX6 (paired box 6)
- OSBPL10 (oxysterol binding protein like 10)
- ADAMTS5 (ADAM metallopeptidase with thrombospondin type 1 motif 5)
- HNF1B (HNF1 homeobox B)
- FXYD2 (FXYD domain containing ion transport regulator 2)
- HPSE2 (heparanase 2 (inactive))
- AFDN (afadin, adherens junction formation factor)
- TCP11 (t-complex 11)
- SLC5A2 (solute carrier family 5 member 2)
- SPINK5 (serine peptidase inhibitor Kazal type 5)
- NKX2-5 (NK2 homeobox 5)
- RGS5 (regulator of G protein signaling 5)
- MOB3B (MOB kinase activator 3B)
- XAF1 (XIAP associated factor 1)
- TNFSF10 (TNF superfamily member 10)
- NDRG2 (NDRG family member 2)
- SIGLEC8 (sialic acid binding Ig like lectin 8)
- PAK4 (p21 (RAC1) activated kinase 4)
- SLC38A3 (solute carrier family 38 member 3)
- ACRV1 (acrosomal vesicle protein 1)
- ALOX12 (arachidonate 12-lipoxygenase, 12S type)
- CDHR2 (cadherin related family member 2)
- SPAG16 (sperm associated antigen 16)
- KLF13 (KLF transcription factor 13)
- HMGN5 (high mobility group nucleosome binding domain 5)
- SLC6A4 (solute carrier family 6 member 4)
- COL4A6 (collagen type IV alpha 6 chain)
- PML (PML nuclear body scaffold)
- ARHGAP26 (Rho GTPase activating protein 26)
- TNFSF15 (TNF superfamily member 15)
- IGLJ3 (immunoglobulin lambda joining 3)
- ZNF76 (zinc finger protein 76)
- BRF1 (BRF1 general transcription factor IIIB subunit)
- C10orf95 (chromosome 10 open reading frame 95)
- SLC15A1 (solute carrier family 15 member 1)
- FAM163A (family with sequence similarity 163 member A)
- LAIR1 (leukocyte associated immunoglobulin like receptor 1)
- ARC (activity regulated cytoskeleton associated protein)
- SLCO1B1 (solute carrier organic anion transporter family member 1B1)
- ZNF222 (zinc finger protein 222)
- DHRS12 (dehydrogenase/reductase 12)
- KCNJ8 (potassium inwardly rectifying channel subfamily J member 8)
- ACAA2 (acetyl-CoA acyltransferase 2)
- CDC42EP3 (CDC42 effector protein 3)
- PRUNE2 (prune homolog 2 with BCH domain)
- CNMD (chondromodulin)

Decreased expression (96):
- PDK4 (pyruvate dehydrogenase kinase 4)
- CD83 (CD83 molecule)
- SLC25A23 (solute carrier family 25 member 23)
- PACS1 (phosphofurin acidic cluster sorting protein 1)
- GPRIN2 (G protein regulated inducer of neurite outgrowth 2)
- UNC119 (unc-119 lipid binding chaperone)
- LINC01587 (long independently transcribed non-coding RNA 1587)
- IQSEC2 (IQ motif and Sec7 domain ArfGEF 2)
- RHBDD3 (rhomboid domain containing 3)
- LAMA5 (laminin subunit alpha 5)
- KDM7A (lysine demethylase 7A)
- H1-3 (H1.3 linker histone, cluster member)
- QPCT (glutaminyl-peptide cyclotransferase)
- TMEM209 (transmembrane protein 209)
- SLC6A20 (solute carrier family 6 member 20)
- CCDC68 (coiled-coil domain containing 68)
- VLDLR (very low density lipoprotein receptor)
- RPAP1 (RNA polymerase II associated protein 1)
- FRMPD1 (FERM and PDZ domain containing 1)
- TAF15 (TATA-box binding protein associated factor 15)
- RASSF8 (Ras association domain family member 8)
- LHX1 (LIM homeobox 1)
- FAM184A (family with sequence similarity 184 member A)
- CBL (Cbl proto-oncogene)
- ZMAT5 (zinc finger matrin-type 5)
- CD34 (CD34 molecule)
- CNTN1 (contactin 1)
- CCP110 (centriolar coiled-coil protein 110)
- GAS2 (growth arrest specific 2)
- ARHGEF17 (Rho guanine nucleotide exchange factor 17)
- CORO1A (coronin 1A)
- LZTS3 (leucine zipper tumor suppressor family member 3)
- FMOD (fibromodulin)
- PDGFD (platelet derived growth factor D)
- RELB (RELB proto-oncogene, NF-kB subunit)
- USB1 (U6 snRNA biogenesis phosphodiesterase 1)
- MVD (mevalonate diphosphate decarboxylase)
- TGFBR1 (transforming growth factor beta receptor 1)
- PLCD1 (phospholipase C delta 1)
- CRELD1 (CRELD disulfide isomerase 1)
- RAB40AL (RAB40A like)
- TRIM36 (tripartite motif containing 36)
- DIXDC1 (DIX domain containing 1)
- SERPINA5 (serpin family A member 5)
- IGFBP6 (insulin like growth factor binding protein 6)
- HOXC10 (homeobox C10)
- WNT16 (Wnt family member 16)
- PLCB3 (phospholipase C beta 3)
- PCDHA9 (protocadherin alpha 9)
- INO80D (INO80 complex subunit D)
- UBTD1 (ubiquitin domain containing 1)
- MBNL3 (muscleblind like splicing regulator 3)
- CRY2 (cryptochrome circadian regulator 2)
- KCNA6 (potassium voltage-gated channel subfamily A member 6)
- PLAU (plasminogen activator, urokinase)
- B3GNT3 (UDP-GlcNAc:betaGal beta-1,3-N-acetylglucosaminyltransferase 3)
- ETNK2 (ethanolamine kinase 2)
- NDUFAF5 (NADH:ubiquinone oxidoreductase complex assembly factor 5)
- MALL (mal, T cell differentiation protein like)
- CSF1R (colony stimulating factor 1 receptor)
- HERC3 (HECT and RLD domain containing E3 ubiquitin protein ligase 3)
- TGFBR3 (transforming growth factor beta receptor 3)
- FSTL3 (follistatin like 3)
- GPATCH3 (G-patch domain containing 3)
- POLR1F (RNA polymerase I subunit F)
- ZNF532 (zinc finger protein 532)
- DNMT3A (DNA methyltransferase 3 alpha)
- NT5E (5'-nucleotidase ecto)
- LOC390998
- KANSL1L (KAT8 regulatory NSL complex subunit 1 like)
- HDAC5 (histone deacetylase 5)
- IL22 (interleukin 22)
- MPP3 (MAGUK p55 scaffold protein 3)
- VPS9D1 (VPS9 domain containing 1)
- RNF39 (ring finger protein 39)
- LRP5L (LDL receptor related protein 5 like (pseudogene))
- ZNF350 (zinc finger protein 350)
- HAMP (hepcidin antimicrobial peptide)
- ERN2 (endoplasmic reticulum to nucleus signaling 2)
- LINC03124 (long independently transcribed non-coding RNA 3124)
- ADM (adrenomedullin)
- TM6SF1 (transmembrane 6 superfamily member 1)
- UNC93B1 (unc-93B1 regulator of TLR signaling)
- KIF13A (kinesin family member 13A)
- NOD1 (nucleotide binding oligomerization domain containing 1)
- QPCTL (glutaminyl-peptide cyclotransferase like)
- GAN (gigaxonin)
- SIX1 (SIX homeobox 1)
- GASK1B (golgi associated kinase 1B)
- CDK20 (cyclin dependent kinase 20)
- SDC3 (syndecan 3)
- CHST10 (carbohydrate sulfotransferase 10)
- ZNF34 (zinc finger protein 34)
- ZNF286A (zinc finger protein 286A)
- HSPA1L (heat shock protein family A (Hsp70) member 1 like)
- ELOA2 (elongin A2)
